CPC001 HCC515 24H-kf 38789-10.0
Homo sapiens, Enrichr library LINCS L1000 Chem Pert

Set type: genes differentially expressed after treatment with a drug or compound
Resource: https://clue.io/

Up-regulated or higher (63):
- AAGAB (alpha and gamma adaptin binding protein)
- ACD (ACD shelterin complex subunit and telomerase recruitment factor)
- ADSL (adenylosuccinate lyase)
- AIMP2 (aminoacyl tRNA synthetase complex interacting multifunctional protein 2)
- AMDHD2 (amidohydrolase domain containing 2)
- APOF (apolipoprotein F)
- ASPN (asporin)
- ATRAID (all-trans retinoic acid induced differentiation factor)
- BCL7C (BAF chromatin remodeling complex subunit BCL7C)
- BCLAF1 (BCL2 associated transcription factor 1)
- BIN1 (bridging integrator 1)
- CCDC30 (coiled-coil domain containing 30)
- CD44 (CD44 molecule (IN blood group))
- CDHR1 (cadherin related family member 1)
- CEP76 (centrosomal protein 76)
- COPZ1 (coat protein complex I subunit zeta 1)
- CYP1A2 (cytochrome P450 family 1 subfamily A member 2)
- DECR2 (2,4-dienoyl-CoA reductase 2)
- DNMT1 (DNA methyltransferase 1)
- DTX2 (deltex E3 ubiquitin ligase 2)
- FAM234B (family with sequence similarity 234 member B)
- GBE1 (1,4-alpha-glucan branching enzyme 1)
- HMBS (hydroxymethylbilane synthase)
- HSPA13 (heat shock protein family A (Hsp70) member 13)
- HTR5A (5-hydroxytryptamine receptor 5A)
- IDUA (alpha-L-iduronidase)
- IFNW1 (interferon omega 1)
- IGF2BP2 (insulin like growth factor 2 mRNA binding protein 2)
- IKBKE (inhibitor of nuclear factor kappa B kinase subunit epsilon)
- IMPG1 (interphotoreceptor matrix proteoglycan 1)
- KATNA1 (katanin catalytic subunit A1)
- KCNF1 (potassium voltage-gated channel modifier subfamily F member 1)
- LGI2 (leucine rich repeat LGI family member 2)
- LGR4 (leucine rich repeat containing G protein-coupled receptor 4)
- MAPKBP1 (mitogen-activated protein kinase binding protein 1)
- MIS18A (MIS18 kinetochore protein A)
- NPEPL1 (aminopeptidase like 1)
- NPR1 (natriuretic peptide receptor 1)
- OR2W1 (olfactory receptor family 2 subfamily W member 1)
- OTOF (otoferlin)
- PKLR (pyruvate kinase L/R)
- PPP1R14B (protein phosphatase 1 regulatory inhibitor subunit 14B)
- PPP2R5D (protein phosphatase 2 regulatory subunit B'delta)
- PREP (prolyl endopeptidase)
- PRR16 (proline rich 16)
- PTPN21 (protein tyrosine phosphatase non-receptor type 21)
- RAC2 (Rac family small GTPase 2)
- RBMS1 (RNA binding motif single stranded interacting protein 1)
- REEP4 (receptor accessory protein 4)
- RPA1 (replication protein A1)
- RPN1 (ribophorin I)
- RREB1 (ras responsive element binding protein 1)
- SFRP1 (secreted frizzled related protein 1)
- SH3BP5 (SH3 domain binding protein 5)
- SMARCA4 (SWI/SNF related BAF chromatin remodeling complex subunit ATPase 4)
- SOX11 (SRY-box transcription factor 11)
- STK10 (serine/threonine kinase 10)
- TAF1A (TATA-box binding protein associated factor, RNA polymerase I subunit A)
- TAX1BP1 (Tax1 binding protein 1)
- TJAP1 (tight junction associated protein 1)
- UBQLN2 (ubiquilin 2)
- ZZEF1 (zinc finger ZZ-type and EF-hand domain containing 1)
- ZZZ3 (zinc finger ZZ-type containing 3)

Down-regulated or lower (49):
- ZSCAN2 (zinc finger and SCAN domain containing 2)
- EID1 (EP300 interacting inhibitor of differentiation 1)
- NR0B1 (nuclear receptor subfamily 0 group B member 1)
- CNPPD1 (cyclin Pas1/PHO80 domain containing 1)
- NR0B2 (nuclear receptor subfamily 0 group B member 2)
- ZSCAN5A (zinc finger and SCAN domain containing 5A)
- NRP1 (neuropilin 1)
- ZNF10 (zinc finger protein 10)
- DCUN1D4 (defective in cullin neddylation 1 domain containing 4)
- ARAP2 (ArfGAP with RhoGAP domain, ankyrin repeat and PH domain 2)
- PRKACA (protein kinase cAMP-activated catalytic subunit alpha)
- H4C4 (H4 clustered histone 4)
- C2orf72 (chromosome 2 open reading frame 72)
- ELK4 (ETS transcription factor ELK4)
- ACO2 (aconitase 2)
- CHD3 (chromodomain helicase DNA binding protein 3)
- PPP1CA (protein phosphatase 1 catalytic subunit alpha)
- AAK1 (AP2 associated kinase 1)
- ZSWIM1 (zinc finger SWIM-type containing 1)
- ABHD17A (abhydrolase domain containing 17A, depalmitoylase)
- ACTL8 (actin like 8)
- ZNF862 (zinc finger protein 862)
- PDE4DIP (phosphodiesterase 4D interacting protein)
- KDELR2 (KDEL endoplasmic reticulum protein retention receptor 2)
- ZWILCH (zwilch kinetochore protein)
- APRT (adenine phosphoribosyltransferase)
- ARID5B (AT-rich interaction domain 5B)
- CSGALNACT2 (chondroitin sulfate N-acetylgalactosaminyltransferase 2)
- HFE (homeostatic iron regulator)
- APBA1 (amyloid beta precursor protein binding family A member 1)
- GLRX (glutaredoxin)
- AURKA (aurora kinase A)
- ZWINT (ZW10 interacting kinetochore protein)
- ASCL1 (achaete-scute family bHLH transcription factor 1)
- ARHGAP15 (Rho GTPase activating protein 15)
- BEX4 (brain expressed X-linked 4)
- FZD2 (frizzled class receptor 2)
- ATF4 (activating transcription factor 4)
- PHC1 (polyhomeotic homolog 1)
- LSR (lipolysis stimulated lipoprotein receptor)
- DUSP3 (dual specificity phosphatase 3)
- REX1BD (required for excision 1-B domain containing)
- DNTTIP2 (deoxynucleotidyltransferase terminal interacting protein 2)
- GUF1 (GTP binding elongation factor GUF1)
- C6orf62 (chromosome 6 open reading frame 62)
- CSNK1G1 (casein kinase 1 gamma 1)
- MAPRE3 (microtubule associated protein RP/EB family member 3)
- DSP (desmoplakin)
- CLOCK (clock circadian regulator)
